Gene set: WEE1
Organism: Homo sapiens
Source: Harmonizome dataset LINCS L1000 CMAP CRISPR Knockout Consensus Signatures
Set type: gene perturbation
Association: gene-gene associations by differential expression of gene A following perturbation of gene B
Measurement: gene expression by L1000 assay
WEE1 G2 checkpoint kinase. This gene encodes a nuclear protein, which is a tyrosine kinase belonging to the Ser/Thr family of protein kinases. This protein catalyzes the inhibitory tyrosine phosphorylation of CDC2/cyclin B kinase, and appears to coordinate the transition between DNA replication and mitosis by protecting the nucleus from cytoplasmically activated CDC2 kinase. [provided by RefSeq, Jul 2008] (NCBI Entrez Gene Database, 7465)
Link: https://ncbi.nlm.nih.gov/gene/7465

Increased expression (249):
H2AC6, KRT19, FTH1, H2BC5, CXCL8, CEACAM6, CASP2, LCN2, STEAP1, KRT7, XIC, G0S2, HSPA1A, NEAT1, MAP7, SERPINB2, CYBA, VTCN1, KLK11, TPSAB1, SLPI, BLNK, EIF5A, BTG1, IFI6,
GAS6, TTC39A, PTP4A1, CTSZ, SIK1, TPD52L1, PON2, CD9, TRIM29, CDKN1A, TUFT1, H2BC12, PERP, IPO13, SPINT2, TFPI2, TOB1, GADD45A, CYBB, TCN1, TAX1BP3, AOC1, DNAJB2, GPNMB, HERPUD1,
WASL, ALOX5, SLC14A1, IER5, BCL3, H1-2, IRS1, OPN3, PPP3R1, ITGAM, DSP, CD14, TPBG, CX3CR1, KLF5, TRPM4, EMP3, SFRP4, MYRF, S100A8, INHBA, RND3, QPCT, CHI3L1, IGFBP5,
NDRG1, ANKRD11, NUTF2, PTK2B, EREG, CAPN1, KLK10, PLAAT3, ASRGL1, CYP24A1, MAPT, GRB14, ELF3, TIMM22, STC2, BLVRB, MFAP3L, POLR2I, HMOX1, PHLDA3, HNRNPL, SCGB2A1, MUC1, S100A11, TRAPPC6A,
FGB, SCGB1D2, FCGR2B, HSPB1, NPRL2, ATF5, ELANE, POLR2J2, S100A6, CRABP2, CDC42SE1, TM7SF2, TGM2, SIRPA, COMP, VAMP1, UCHL1, SATB2, EIF2S3, FCGR3B, TUBA4A, NAMPT, FGG, GULP1, S100A10,
CPM, TSPO, GPRC5A, CDA, DEF8, TBCB, TP53I3, CUEDC1, ANXA5, AGAP1, GLA, NRIP3, LSR, RHOB, NADSYN1, UBE2S, TYROBP, CLEC11A, ABHD4, RAMP1, CRISPLD2, HSPA6, SERINC5, FCER1G, PRODH,
BRD2, RNH1, RBM34, GRK2, MT1X, NEFH, PGGHG, HGD, NAXD, CEBPB, SLC26A2, ZNF423, BCAS1, SCD, NCF2, PDGFA, STIMATE, PLEKHM1, LAMP5, ENC1, CYP1B1, H2AZ2, AHNAK, LTBP2, SLC30A1,
PHF1, AP1S1, YPEL5, ALDH2, TNFSF9, MAFB, AQP3, RTL8C, SCPEP1, CRISP3, KIF1A, KLHL24, NBPF10, HMG20B, SCGB2A2, ACKR3, TNFAIP6, GADD45B, LIN37, PFN2, KHDRBS3, DDA1, EMP1, CDC16, AZU1,
SLC4A4, GRN, RSRP1, CD177, ASAH1, CDK5RAP3, NUDT11, SNRNP70, TMEM147, CCL13, KRT14, BPGM, LOC105375355, TRIP6, ESRP1, RRAGC, SLC31A2, NXF1, PIAS3, S100A9, UBXN1, LAMC2, GAB2, KIFC3, RAP2B,
KRT17, BGN, PPFIA1, SH3YL1, VSIG4, SRGN, RHOD, NCF1C, SLC35D1, AGRN, SULF1, SPR, GALC, EIF5, REXO2, EHF, TSC22D4, MCM2, SFN, POLR2J, S100A14, SQSTM1, S100A12, CXCL3

Decreased expression (249):
RPS4Y1, DLK1, NIBAN1, NID1, LGALS13, TNFSF10, NELL2, NES, FGFR1, SFRP1, EIF1AY, MGP, ACTG2, VWF, GAPDH, CLU, ZEB1, IKBKE, GIMAP6, PRDX2, TNFSF13B, CCNF, SYNM, CD93, GNAS,
DNAJA3, KDM5D, GPC3, PCLAF, CBR3, TARBP1, LAMA4, NTRK2, CXCR4, PDE4B, RRM1, CHN1, TRIM14, DHTKD1, C7, NRN1, PTK2, A2M, MELK, NUP85, COQ8A, ITM2A, MCM5, DPYSL3, CRYBG1,
RPIA, BST2, CCL19, FABP7, DCLRE1C, NCAPD3, PXMP2, PRPS2, ITPR1, MAOB, CDC7, FBXO11, MYBL2, EGR2, ATP9A, WEE1, ADGRG2, SDC2, BIRC5, ADCY3, CDH5, CCNE2, ACKR1, CD99, MCM6,
ARID4A, SERPINF1, OXCT1, SPRY1, IFI44, MYH11, NUCKS1, SERPINB6, SVIL, PTPRZ1, SMCO4, CALML5, ZNF395, DCLK1, ENPP2, DEK, ETV1, ADH1B, MCAM, ITK, PTN, GIMAP5, SRPX, CTSW, C1orf115,
ATP1A1, KIF5C, GZMK, CD3D, RPN2, NFIB, IFITM3, PACSIN2, GIMAP4, F2R, HERC5, TSPAN7, HDAC1, FNBP1, MTARC1, RMI1, CCL21, ADAT1, SET, TFPI, CD2, CCR5, CAND1, BMP4, SORL1,
SKP2, RAD23B, SPARCL1, KLHL3, PLAGL2, ADAM19, PLVAP, CDK1, LCK, ASF1B, TIMP1, CALD1, ANPEP, TUBB2B, GINS1, TYMS, RFC2, PHYH, LIMA1, GARS1, ARHGDIB, GATM, FZD6, RRM2, LPP,
NCOA4, CD48, FAR2, MACF1, CXCL10, CSE1L, CD96, FABP4, NHERF1, WWTR1, MGST2, UXT, PRKCH, SORBS1, MAD2L1, GBP1, PRKDC, PTGIS, TBC1D1, DNM1L, G3BP2, CALCRL, GZMA, GAL, RFTN1,
TMEM131L, IGF2BP3, RCAN2, LMNB1, FABP1, CNR1, CPVL, HACD1, CCL5, TGFBR3, HEY1, IFI44L, DNMT3B, MXRA7, NFE2L3, PSIP1, IFT52, RGS5, COL4A1, USP9Y, UBB, RTN1, TACC1, DES, FILIP1L,
ANKS1B, LGALS3BP, RBM3, MCM10, ADGRE1, ELOVL6, PLN, EMCN, SMCHD1, CA9, AQP1, BLMH, CFI, GINS2, GOLT1B, CXCL13, TMEM158, CAVIN2, DMD, COL15A1, ATAD2, SLC2A4RG, ADAMDEC1, DPYD, CYP2B6,
SOX11, CCNI, RPA3, IFITM1, FOXM1, SPART, ERGIC2, SLC16A1, MSH2, GCNT1, ITIH5, DDX3Y, IL7R, ADARB1, PHACTR2, SPARC, STON1, DEFA6, MSH6, SELL, ALB, GPR171, LAPTM4B, CCNA2
